Organism: Homo sapiens
Source: Enrichr library RummaGEO DrugPerturbations 2025
Set type: genes differentially expressed after treatment with a drug or compound
Resource: https://rummageo.com/

Up-regulated or higher (1075):
AAK1, AARS2, ABCB1, ABCC1, ABCC4, ABCG1, ABHD15, ABRAXAS2, ACO1, ACSF3, ACSL1, ADAM10, ADAMTS1, ADAMTS2, ADAMTSL5, ADAR, ADGRB3, ADGRL2, ADGRL3, ADORA1, AFAP1L1, AGAP2, AGFG1, AGK, AGO2,
AGPAT3, AHNAK, AK1, AKAP12, AKAP13, AKNAD1, AMBRA1, AMER1, AMOTL1, ANKHD1, ANKRD11, ANKRD17, ANKRD22, ANKRD40, ANKRD46, ANO8, AP1S3, AP3D1, AP4E1, APOC2, ARAP1, ARFGEF1, ARFRP1, ARHGAP11A, ARHGAP21,
ARHGAP9, ARHGEF1, ARHGEF11, ARHGEF12, ARHGEF28, ARHGEF5, ARID1A, ARID1B, ARID5A, ARK2N, ARL6IP5, ARMC9, ARMCX5, ASF1A, ASXL1, ATAD2B, ATF6, ATG2A, ATN1, ATP11A, ATP5MF-PTCD1, ATXN1L, ATXN7, AUTS2, B2M,
BAHD1, BATF3, BAZ2A, BCAN, BCL3, BCL6, BCOR, BCORL1, BEND7, BEX2, BFAR, BICD2, BLMH, BLTP3A, BMPR1A, BMPR2, BMS1, BNC2, BOD1L1, BPTF, BRD1, BRD3OS, BRPF3, BTN2A2, C17orf75,
C1GALT1C1L, C21orf58, C2CD3, C3orf70, C5orf63, C6orf47, CA2, CABLES1, CABP4, CAMK2N1, CAPN15, CARD6, CASP8, CASZ1, CBL, CBX8, CCDC102A, CCDC149, CCDC32, CCDC50, CCDC57, CCDC6, CCDC9B, CCNI, CCPG1,
CCSER1, CD7, CDK11A, CDK11B, CDK12, CDKN2C, CEBPA, CEP104, CEP152, CEP350, CEP57L1, CEP95, CFAP45, CFH, CHAF1A, CHD4, CHD6, CHD7, CHI3L2, CHMP1B, CHMP6, CHPF2, CHST15, CHSY1, CIITA,
CIZ1, CLCN4, CLDN12, CLEC16A, CLINT1, CLPX, CLSTN1, CLTC, CNBP, CNOT1, COBLL1, COG2, COL12A1, COL24A1, COL4A4, COMMD7, COQ3, CORIN, CORO6, CPSF4, CRACR2A, CRAMP1, CRCP, CREBBP, CREBL2,
CREBRF, CRIM1, CSNK2A2, CSRP1, CTBP1, CTCF, CTNNA1, CTSV, CUEDC1, CUL1, CUX1, CXCL3, CXXC5, CYB5R1, CYLD, DAB2, DAZAP1, DCAF17, DCAF5, DCAF7, DCLRE1A, DDHD2, DDX1, DDX46, DEF8,
DENND11, DENND4B, DGKQ, DGKZ, DHX16, DHX29, DHX34, DHX8, DIAPH1, DLG5, DMXL2, DNAH17, DNAJB2, DNAJC15, DNAJC16, DNAJC18, DNMT1, DNMT3B, DOCK3, DOCK4, DOCK9, DOK6, DPF1, DROSHA, DSC3,
DSE, DSG2, DSPP, DST, DSTYK, DTNA, DUSP12, DUSP16, DYNLL2, DYRK1A, DYRK1B, E2F2, ECPAS, EDIL3, EEF1AKMT2, EFNB2, EFR3A, EGLN1, EHMT1, EIF4A2, EIF4G1, EIF4G3, EIF5B, ELAC1, ELAPOR2,
ELF4, ELP2, EMC1, EMILIN2, EML6, ENAH, ENGASE, ENKD1, EPB41L2, EPB41L3, EPC1, EPG5, EPHA7, EPM2AIP1, ERAP2, ERBB2, ERBB4, ERC1, ETV5, EXO5, EXOC8, EYA4, FA2H, FAM111B, FAM120A,
FAM168A, FAM193B, FAM78A, FAN1, FANCB, FARP2, FAT1, FBN2, FBXL16, FBXO10, FBXO11, FBXO8, FCSK, FEM1B, FGF9, FGFR1, FGFR3, FHL2, FKTN, FLOT1, FMNL2, FNBP1, FNDC7, FNIP2, FOXO3,
FOXP4, FREM2, FRMD8, FURIN, FYCO1, FYTTD1, FZD6, GABPB1, GABRQ, GALNT17, GAPVD1, GATA6, GATD1, GEMIN5, GEMIN6, GEMIN7, GFI1, GFOD1, GGACT, GGH, GIGYF2, GK, GLI4, GMIP, GMPR,
GNB1, GNL3L, GOLGA2, GOLGA4, GOLGB1, GOLIM4, GOLM1, GOLPH3L, GORASP1, GORASP2, GPATCH1, GPATCH4, GPBAR1, GREB1L, GRIPAP1, GSDME, GSK3B, GSPT1, GTF2B, GTF2H4, GTF3C1, GTPBP2, GUCY1B1, GZF1, H1-0,
HCFC1, HDAC4, HDAC5, HDAC8, HECTD4, HEG1, HELZ, HERC2, HEY1, HGH1, HGS, HID1, HIF1AN, HIPK1, HIPK2, HIRIP3, HIVEP2, HLA-DMB, HLA-DRB3, HLA-E, HMG20A, HMG20B, HNRNPR, HOOK2, HOXD10,
HOXD8, HSD3B1, HSPA14, HUWE1, HYCC2, ICAM5, ICE1, ID1, ID4, IFT46, IFT54, IGF1R, IGF2BP2, IGSF9B, IKZF4, IL13RA2, INPP5E, INPPL1, INSYN1, IQSEC1, IRAK1BP1, IRF6, ITGA1, ITGA3, ITGB3,
ITPR3, ITPRIP, ITSN1, IZUMO4, JMY, JRK, JUP, KAT14, KAT6A, KAT6B, KBTBD7, KCMF1, KCNN4, KCNQ3, KCTD20, KCTD6, KDM1A, KDM2A, KDM3B, KDM4B, KIAA0232, KIAA1549, KIAA1958, KIF13A, KIF1B,
KIFBP, KLF11, KLHL11, KLHL14, KLHL17, KLHL5, KLRG2, KMT2A, KMT2C, KMT2E, KPNA5, KRT222, LAMA4, LAMC1, LARP1, LASP1, LATS1, LCOR, LEF1, LEO1, LGR4, LHB, LHFPL2, LIG4, LMNB2,
LMX1B, LNX2, LONP2, LONRF2, LPIN2, LPP, LRP2, LRRC4, LRRK1, LSM14A, LYST, MACROH2A1, MAGEH1, MAGI3, MALT1, MAMLD1, MAP3K1, MAP3K3, MAP3K4, MAP4, MAPK8IP3, MAPK9, MAPKAPK2, MAPKBP1, MARCHF5,
MARK2, MAVS, MBD1, MCM3AP, MDC1, MDN1, MECOM, MED12, MED12L, MEGF8, MEIS2, MEN1, METAP1, MFAP2, MFSD2A, MGA, MGRN1, MIB2, MICAL1, MICB, MID2, MIER3, MIGA2, MIS18A, MITF,
MKI67, MKX, MLF1, MLLT6, MMS19, MOB3A, MORC2, MPPE1, MPZL2, MROH1, MRPL19, MRPL54, MRPS26, MSANTD3, MSI2, MSRB3, MT1X, MTM1, MTMR1, MTMR2, MTMR6, MTNAP1, MTOR, MTRF1L, MYCBP2,
MYEF2, MYH14, MYO18A, MYO1D, MYO5A, MYO9B, NACC2, NATD1, NBR1, NCAM1, NCAPD3, NCOA1, NCOA3, NCOR2, NCR3LG1, NDOR1, NECAP2, NECTIN2, NEDD4L, NEK2, NEK3, NEK4, NEO1, NEU3, NF1,
NFAT5, NFATC1, NHLRC1, NHLRC2, NHS, NIN, NKD1, NLRP11, NME6, NMNAT2, NMT2, NOAZFP, NOL4L, NOL8, NOTCH2, NPEPL1, NPHP4, NPIPA2, NPTX1, NR3C1, NRIP1, NRIP3, NRP1, NSD3, NSMCE4A,
NUAK1, NUMA1, NUP153, NUP205, NUP93, NUTM2E, OAS3, OAT, OBI1, OCRL, ONECUT2, OPTN, PABPC4L, PALM2AKAP2, PAPOLG, PAPSS2, PARG, PARP14, PARP4, PBXIP1, PCDH1, PCDH7, PCGF3, PCNT, PCYT1A,
PDE4A, PDE5A, PDHX, PDLIM5, PDLIM7, PDPR, PDZD8, PERM1, PEX13, PEX14, PFKFB2, PGBD1, PGR, PHF2, PHLPP1, PIGBOS1, PIGO, PIGU, PIK3AP1, PIK3C2B, PITPNM1, PKD1, PKP4, PLAG1, PLAGL2,
PLEC, PLEKHG2, PLEKHG5, PLEKHM1, PLEKHM2, PLEKHM3, PLXNA1, PM20D1, PMP22, PNKP, PNPLA7, POFUT1, POGK, POLD3, POLK, POLR1A, POLR3C, POM121C, PPIC, PPL, PPP1R16A, PPP1R26, PPP2CB, PPP2R2C, PRDM11,
PRDM16, PRDM2, PRKD3, PRKDC, PRMT6, PRNP, PROS1, PROSER1, PROSER3, PRPS2, PRR12, PRRC2B, PRRT3, PSMD2, PSME3, PSME4, PSTPIP2, PTGES2, PTGR3, PTPN12, PTPN14, PUDP, PXDN, PXK, PXMP4,
PYDC1, QPCT, QRFPR, RAB3GAP1, RAD18, RAD54L2, RAI2, RANBP2, RAP1GAP2, RAPGEF1, RAPGEF2, RASEF, RASL10B, RBL1, RBM15, RBM20, RBM25, RBM33, RBM39, RBM41, RBM6, RBP7, RBPMS2, RCOR2, REEP5,
REPIN1, REPS2, RERE, RETREG3, RFX6, RHBDF1, RHOBTB3, RHPN1, RIC1, RIC8A, RIMS4, RIOK2, RIPK1, RIPOR1, RNF115, RNF128, RNF207, RNF213, RNF214, RNF216, RNF40, RNF6, ROCK1, RPS6KA4, RPTOR,
RRAD, RREB1, RRP8, RTTN, RXRB, SAAL1, SALL1, SALL3, SAMD9, SAR1B, SCAF4, SCAF8, SCD5, SCN1B, SCRN1, SEC16A, SEC24B, SECISBP2L, SEMA4C, SEMA6A, SEPTIN3, SERPINB9, SETD1A, SETD1B, SETD2,
SETD5, SETD7, SFT2D2, SGCZ, SH2B1, SKI, SKOR2, SLC16A2, SLC19A1, SLC25A43, SLC2A3, SLC30A3, SLC35A1, SLC39A6, SLC4A4, SLC6A4, SLC9A1, SLC9A7, SLC9D1, SLCO5A1, SLIT2, SLITRK5, SMAD1, SMAD6, SMAD7,
SMARCA2, SMARCA4, SMC4, SMG8, SNAPC4, SNAPIN, SNRNP200, SNRNP35, SNTB2, SNX18, SNX25, SNX30, SNX33, SOCS6, SORT1, SOS1, SOWAHB, SOX13, SOX2, SPACA6, SPAG9, SPDYE3, SPOCK3, SPRED2, SPSB4,
SPTAN1, SPTBN1, SPTBN4, SQOR, SRCAP, SRCIN1, SRP68, SRPK2, SRRM2, SRSF5, SSRP1, ST6GAL1, STAG3, STARD9, STAT1, STAT5B, STK10, STK24, STK36, STK4, STX3, STX7, STXBP2, SUGP1, SUGT1,
SUPT5H, SUPT6H, SUSD5, SVEP1, SYNJ1, SYPL2, SYTL5, TAB3, TACO1, TAF1C, TAF8, TAFAZZIN, TAMM41, TANC1, TANC2, TAOK3, TAPBP, TCF7L2, TCHH, TCHP, TEAD2, TES, TET3, TEX13C, TEX15,
TEX2, TEX30, TFAP2A, TFCP2L1, TFDP2, TFE3, TGFA, TGOLN2, THRAP3, THRB, TJP1, TK2, TLN1, TLR6, TMBIM1, TMED1, TMEM168, TMEM177, TMEM245, TMEM50B, TMEM67, TMOD2, TNFRSF11A, TNFRSF21, TNIK,
TNK2, TONSL, TOP1, TP53BP1, TP53BP2, TP53INP2, TRAF3IP2, TRAF6, TRAPPC10, TRIM44, TRIM46, TRIM52, TRIM56, TRIM58, TRIM6-TRIM34, TRIO, TRIP11, TRIP12, TRO, TRRAP, TSEN15, TSHZ1, TTBK2, TTC21A, TTC4,
TTC5, TTL, TTLL4, TUBGCP3, TUBGCP4, UAP1L1, UBA3, UBA5, UBALD2, UBE2D4, UBE2Z, UBL3, UBR5, UNC5B, UNC5C, UQCC3, USB1, USP12, USP19, USP4, USP54, USP7, USP8, UTRN, VAMP7,
VANGL2, VCAN, VGLL2, VLDLR, VPS13D, VPS4A, VPS54, VTI1A, VTI1B, WAC, WASF3, WDR12, WDR35, WDR49, WDR55, WDR7, WDR75, WIPI1, WIZ, WNK1, WSCD1, WTIP, WWC3, XRN1, XTBD1,
YAP1, YLPM1, YWHAB, ZBTB24, ZBTB38, ZBTB39, ZBTB43, ZC2HC1A, ZDHHC11B, ZDHHC19, ZDHHC23, ZFHX3, ZFHX4, ZFP41, ZFP82, ZFTA, ZFTRAF1, ZGPAT, ZIK1, ZKSCAN2, ZKSCAN3, ZKSCAN4, ZKSCAN8, ZMIZ1, ZMYM1,
ZMYM6, ZMYND11, ZNF100, ZNF106, ZNF148, ZNF155, ZNF181, ZNF212, ZNF22, ZNF223, ZNF224, ZNF24, ZNF254, ZNF275, ZNF276, ZNF28, ZNF283, ZNF30, ZNF302, ZNF317, ZNF318, ZNF331, ZNF334, ZNF35, ZNF354A,
ZNF354B, ZNF358, ZNF367, ZNF382, ZNF426, ZNF429, ZNF43, ZNF433, ZNF440, ZNF445, ZNF451, ZNF473, ZNF48, ZNF496, ZNF500, ZNF501, ZNF512, ZNF516, ZNF518A, ZNF525, ZNF563, ZNF568, ZNF569, ZNF570, ZNF573,
ZNF595, ZNF607, ZNF608, ZNF609, ZNF613, ZNF618, ZNF619, ZNF629, ZNF652, ZNF671, ZNF696, ZNF697, ZNF7, ZNF70, ZNF700, ZNF701, ZNF703, ZNF707, ZNF708, ZNF710, ZNF726, ZNF730, ZNF761, ZNF768, ZNF777,
ZNF780B, ZNF808, ZNF81, ZNF813, ZNF829, ZNF83, ZNF846, ZNF85, ZNF852, ZNF878, ZNF879, ZNF883, ZNF91, ZNF93, ZSCAN12, ZSCAN16, ZSCAN21, ZSCAN25, ZSCAN26, ZSCAN29, ZSCAN30, ZSCAN9, ZSWIM6, ZWINT, ZYX

Down-regulated or lower (1290):
FBXO17, FZD1, MLXIPL, DNAAF2, PKIA, METAP1, RAN, PPDPF, SCARF1, RIN3, MAP2K4, ELOA, CTSO, GNPAT, SLC71A1, LTO1, MYH10, TRABD, ANAPC16, PLPBP, MTURN, POLR1E, MMP16, GCSH, NECAP1,
TOX, CNOT6, PRKCH, SRFBP1, ATG14, PIMREG, NELL2, NEK9, SH3BGRL, GAPDH, HSPBP1, DVL2, EIF4A1, ZNF395, SLC38A4, SBK1, PSEN1, NGDN, NHLRC1, CBX2, TVP23B, NCALD, TRMT9B, MED31, PYROXD1,
MAPK8IP2, KIAA0753, PPP1R3B, LZTS1, TIGD3, SFRP1, EIF3L, LRRC41, TMEM79, SLC41A3, CCDC110, LTAP1, PEMT, ATP6V1B2, EGLN3, BKGD, TRIAP1, TMEM143, DIRAS1, SLC9A3, COPS7A, MYOM2, TMED2, TRIM16, PNPLA8,
TMEM263, TNFRSF10D, ARL4A, IMMT, ST13, UNG, FAM241B, HPSE2, FKBP10, NDRG1, GNGT1, ZNF747, RIDA, SERP1, APOBEC3C, SCO1, ABHD11, PCDH17, RBMXL1, NUP88, RNF103-CHMP3, NIPSNAP1, CCDC77, L2HGDH, C1orf198,
SQLE, COX15, KRTAP11-1, UBL4A, CLYBL, PPP3CB, BRI3BP, CCDC25, TRMT2A, ZNF532, BIN3, RGMB, CERS6, SCAMP5, PA2G4, DDX47, PELO, PIP4K2B, PDPK1, GID8, SECISBP2, ENPEP, OSTC, METTL4, EXTL3,
ERI1, TP53, LEPROTL1, SEC22C, GABARAP, FGFR2, PARVB, CARS1, YWHAH, PPP2R5C, CDCA4, RSRP1, COL23A1, STEAP1, EEF1AKMT1, LDLR, PAFAH1B1, TIPE1, TIMM10B, ALKBH5, ZNF547, TXNL4B, UFM1, AURKB, THSD7A,
NBDY, PAFAH2, ZNF875, RPLP0, GNAZ, TINF2, GNB5, ATXN10, FGF13, ACLY, GTF2H3, GEMIN8, RND3, PDZRN3, MTO1, UXT, MAL2, DLC1, ARMCX3, NSF, R3HCC1, PPP2R3C, RNF41, SYT14, UTP11,
TCFL5, BCKDHB, TMEM68, ZNF341, CTNNA3, SMCR8, YARS1, CBY1, CHMP7, SH3YL1, ITGAE, TARS1, ERG28, RPF2, DPYSL3, TOX3, RAB2B, GATC, PFAS, THAP1, CNNM1, SGCD, TWIST2, TMEM183A, SLC7A2,
GATAD1, AHCY, UFC1, PRKACB, MISP, KMT5A, LRFN1, HOXC11, FPGT, GSTA4, MRM3, POLR3D, TRIM69, JOSD1, PIM2, KCNMA1, RANBP1, ATP5MC2, MYD88, MDM2, SOX9, TDP1, OTULINL, STC2, SART3,
SYT12, PNPLA6, DENR, UTP18, TC2N, SOAT2, PSPH, PITHD1, TCAF1, CPT2, PTCHD1, SNAP29, SHISA2, IDH2, CLU, EARS2, CYP2J2, PXMP2, IL17RA, B3GALT6, SCIN, VPS33A, KCTD10, AP3B2, THSD4,
NDEL1, PSMA6, MICU3, DEDD, SAT2, MCUR1, CYTIP, KAT5, TMEM116, DDIT4, HSPA1B, GPX8, UBE2I, RGS2, C6orf120, VSTM2L, CTDNEP1, DNAJB1, CYP4X1, BLOC1S4, CCDC8, SMG6, LYRM2, NAP1L4, DBT,
LRSAM1, ZNF583, PACC1, BRF1, IGDCC4, ZFAND2A, DNAJC14, PTX4, KIAA0930, MIURF, VRK1, GUCD1, SC5D, TSC22D3, FLVCR1, MEX3B, TSSC4, MVK, SPOP, SLC38A6, NUB1, TMEM256, HSPA1A, PHGDH, PTCD3,
USP18, ABRAXAS1, XPNPEP3, MAPK7, STRN3, TCF19, CLDND1, MED6, TFRC, USP11, PDP2, ALG12, UBR7, ALDH2, HHAT, ENOPH1, NXN, SLC25A3, TRIB1, IMMP2L, MECR, NTN1, ZNF326, PPY, PANX2,
PEX6, NEIL2, ZC2HC1C, TMEM179, ADAM15, HSD17B7, NEFM, NCOA3, ECH1, AKR7A2, CCDC51, TMED7-TICAM2, ATP6V1E1, MRPL41, UBE2N, VPS37A, CDK4, USP14, PKP2, GMPR2, TIPIN, EIF4E3, FAM216A, XRCC6, SURF6,
GNG4, TFPT, EME1, KIF13B, SULT1C4, SMTNL2, DARS2, CPNE7, OPN3, TSR1, EEF1A1, SHMT1, AGPAT5, TSPAN12, DDR2, GNPNAT1, IFI44L, THAP3, PARP2, LOX, VTA1, ANKRD37, YRDC, TXN2, PHC1,
SNX6, YBX3, AP1S2, ADNP2, KDM6B, PDGFD, PAX9, PGAM5, GFRA1, TDG, HSP90AA1, GALNT2, UBXN8, RBMX, KBTBD11, FLRT2, RPS4X, INTS9, RPL22L1, RPP40, ACVR1B, CLN5, FERRY3, CA5B, NCAPG,
RHNO1, GNRH1, CAMLG, SLC1A3, APOLD1, INF2, ATP6V1G1, DHCR7, SERGEF, STPG1, AIRIM, SHMT2, CCDC169, OVCA2, KLF13, BCL2L13, MYL6B, EBF2, NANP, PMM1, IFI27L1, HHIP, TADA2A, CD46, GPRIN1,
TMEM106C, TIGAR, ST3GAL3, WARS2, SEPHS1, SH2D5, CNTN4, AHSA1, PCK2, DISP2, KCNK2, RUNX1T1, METTL25, COQ4, APEX1, PRDX5, SLC25A11, HOXC4, ASAH1, VCPKMT, DNAJB9, GSTP1, SPON1, LGR5, PANK1,
PAAF1, UBE2G1, STC1, RGS3, GALC, RAMP2, ASS1, EIF3D, PITPNA, ACTN1, RYR1, TM7SF3, TIPRL, CALM1, CARS2, CAPN1, BORCS7, SPHK2, RABGGTA, BTG2, RPL5, GATM, FKBPL, EPDR1, DDX59,
TSPAN2, MTFR1L, ELP5, ZNF26, ZNF177, BICDL1, ZNF287, MRPL24, EIF1, NABP2, PWP1, NID2, ST3GAL1, TMEM97, INTS6L, CDH15, TAF12, ADAM21, JCAD, ALDOC, DHRS4, ADPGK, TBC1D15, GOLPH3, DDIT4L,
MRM2, CHD3, HS3ST3B1, LRATD2, PAQR7, ASB8, SUN3, CA12, RILPL1, FAM120C, TOP3A, FOXO3B, KCTD11, IMPDH2, SOX11, TENM3, GPC3, EFNB1, DHCR24, GAS7, FABP5, FKBP3, ZDHHC2, SLC25A1, KIF26B,
CLEC2D, DERL1, COMT, KREMEN1, TFB1M, NSUN2, STAC3, RHEB, GNAO1, ISCA2, HEBP1, MIS12, RNASE7, RACGAP1, SPRYD4, YEATS4, SRRD, KATNA1, RBM23, AKIRIN2, SNCA, CZIB, SELENOS, RRM2, SRP54,
NEFL, FLRT3, KLHDC10, TNFRSF19, LRRN3, NPTX2, LRRC61, B3GALNT2, YWHAE, ANKMY2, PABPN1, NGRN, MSX2, PAGR1, SUMF2, TRIM71, MAK16, CXCL16, BCL7C, ADSS2, TTLL1, CDH19, LRIG3, PCP4L1, IRAK3,
TRMT10C, TKFC, CFAP96, BUB3, ALDH3A2, RANGRF, ALDH5A1, TNKS, TP53INP1, FXR2, BOLL, GLYAT, ASNS, SHLD1, PSAT1, CARD8, UNC13D, CREG1, CNRIP1, C2CD4A, PGK1, ARL6IP1, MOAP1, RAB23, TADA1,
RBM8A, SIRT5, ASTN2, PDIK1L, MGST1, RPL18, STMN3, RPL6, TMEM198, SACK1G, RITA1, ESCO2, SUPT16H, NUMBL, MCPH1, RRP7A, SENP3, GSTZ1, ESS2, LAMC3, TARS3, CYB5R3, PACSIN2, SPATA24, TTF2,
SLC11A2, LRP8, THAP10, NELL1, EVL, DLL1, IVD, BCL11B, MESD, CHTOP, AMN1, ALDH1B1, LENG1, DYNLT2B, NDUFC2-KCTD14, UBE2D3, CRK, PCYT2, COX19, MMAB, MPRIP, BBS4, UBE2C, UNC13A, SLC43A2,
C2orf76, WDCP, ZFP36L1, POU2AF3, HOXC12, TXNIP, FBXO21, FAM161B, POLR1A, DENND3, FOXB1, NSDHL, CDKN3, MBTPS1, BAX, PRDX3, ISCU, H3-3B, NRL, ARMCX2, HERPUD1, GSKIP, IDH1, IER3, TMTC2,
PTGES3, PPP3CC, PSMD9, PPM1F, PMS2, GPBP1L1, DAND5, VPS50, TMEM117, ZRANB3, NT5M, COASY, ATP23, GHITM, CHST11, CRELD2, PGF, CYP51A1, ANKRD9, MEOX2, SLC2A1, MRPS18B, ACYP1, EIF1AD, DLGAP3,
PNMA2, ADPRS, CSPG5, SGSM2, IL22RA1, POMGNT1, ACOT1, SLFN12, GET1, ATP5F1B, COA6, GATD3, ZNF76, HAUS2, HSPA1L, LYSET, MDK, NAT8, SIX1, GLOD4, CATSPERE, SND1, EIF5AL1, EBAG9, KBTBD4,
NINJ2, GRPEL2, VEGFC, RABL2B, FAM114A2, NIFK, CDPF1, ATXN7L3B, CDC23, HMGCS1, PPFIA2, SVBP, NT5DC1, ZNF335, RBBP4, DIS3L, PITPNB, BTG1, PPM1A, JKAMP, HAUS4, SINHCAF, NUP107, HEATR6, SLC38A1,
TRIM35, FAM20B, TOMM20, CYB5D1, METTL16, DLST, SLC6A15, ADIPOR2, ZNF850, SCGB1D1, SPATA21, ENOX2, ZNF624, PHB2, PDK3, ORC5, AIG1, KBTBD2, SULT1A1, DCPH1, NAT9, FCF1, CTDSP2, CNTROB, TMEM229A,
GNPDA1, SARS1, ZNF143, TSPAN6, BCDIN3D, SRD5A2, SOD2, PTGER2, ACAD10, DCAF11, CES2, MYG1, COX20, FDFT1, ELOVL6, OARD1, CLIC4, PLPP6, STARD4, CS, SLC15A4, C1QBP, ACTR3B, CNN3, ITPKC,
SPAG7, VMA12, NIPSNAP2, SACK1H, GLI2, HOOK2, PPP1R12C, TTC19, ATPAF2, CYB5D2, CERS1, SLC25A37, OLFM1, KCTD8, DCAF4, POLR1B, PHACTR1, MARS2, GON7, PLEKHG4B, NBPF15, DRG2, DHX9, KLHL22, CAPN2,
ATF4, RFC2, CD24, ABHD17C, INSIG1, GALR2, SLC25A6, TSPO, LMBR1, TMEM43, MRPS35, GALNT3, TMLHE, COPS3, ALDH6A1, ARRB2, XYLT1, IFI16, PYGL, MED10, XBP1, GMDS, GTF2H1, TMEM69, CAMKK2,
RPL26, GAS6, RERG, NUP35, HADHB, VAPB, BMP7, CSE1L, HOMEZ, RFESD, NKAPD1, SCD, ANGEL2, LPIN1, PHF23, UQCC1, KHDRBS3, ESYT1, C15orf61, FKBP14, TXNDC5, DSN1, GMNN, MRPS30, PPP2R2A,
MTHFD2, COL6A2, ACO2, BTBD6, PCBP1, ERLIN1, RNF139, GDAP1, CASP2, PSMD5, STING1, SMIM11, DENND10, PINX1, ARRDC4, TMEM243, EIF1AX, SPARC, FBXO32, AFMID, ZC3H8, MRGBP, FOSL1, CDH11, SPATA7,
SLC6A8, POLR2D, GDNF, SDC2, CHCHD4, SNRPE, XPO7, MRPS15, POLE3, PAQR4, KANSL2, TRIM11, EIF5, UCP2, S100PBP, CEP85, KLF10, SLC47A1, BAG1, METTL6, PARM1, FCGBP, CTSB, P4HA1, RLIG1,
DRAM1, SNRNP40, RTN1, GALP, EIF2S3, NRM, UBE3B, CCNB1IP1, TRMT10A, M6PR, POLR3GL, TNFSF13, EIF2B1, PEX7, TIMM44, BACC1, SLC39A14, F8, ZNF141, TRIB3, IMPG2, PCCB, DFFB, FAM149B1, OR2B6,
DPYSL2, EPN2, CHODL, SOX7, CHURC1-FNTB, COL6A1, SRR, VPS45, OTUB2, JAG1, LY6G6F, PTK2B, NKX3-1, HSPE1, METTL3, ITGB1BP1, NRDE2, RBM18, BMP1, SCGN, DPH3, SIVA1, NALCN, SNW1, MTRFR,
ADIPOR1, YTHDF1, ERMAP, TBK1, CERK, KGD4, KCNJ14, MIMS1, PGBD5, CFAP73, RNF185, LMF2, INTS14, SLC39A1, BCAM, ALDH18A1, INKA2, RABL3, WSB2, ZNF185, HMGCLL1, MANEAL, GLMN, ZNF286A, HSCB,
FAM228B, GID4, ARHGEF25, SCARF2, RAB39B, VPS35L, CERCAM, SLC25A29, SMYD2, ALDH4A1, MANBA, EXD2, HMGCR, SOAT1, BMP2, STK38, DNAJC8, ORMDL1, RIC8B, REEP4, ZMAT5, LZIC, DCAKD, MTRF1, GTF3C6,
B9D1, TIMP3, RAD54B, CCNG2, L3MBTL2, PIGH, FLT3, TSTD1, SENP1, RPS8, PRKAB1, GOLGA8B, LRP11, MED11, SMIM10L1, C10orf88, IFRD1, TMEM269, NSMCE1, CMAS, CCNE1, OTX2, FOXG1, TNFRSF1A, ZSWIM7,
UNC5D, SLC25A17, JOSD2, TFCP2, TNFRSF10B, BUB1B-PAK6, NUDT3, CD99, APOBEC3F, GARIN5A, MCFD2, LIN52, GLUL, RGS17, CNOT7, ING1, HDHD5, ABITRAM, TSPAN9, EIF4B, TOR3A, BAG4, RGS16, RMDN1, MVD,
IRF2BPL, CDCA2, MMUT, MSMO1, RHBDD3, BTF3L4, ISCA1, SERPINE2, FBXL7, CEP41, DHDDS, KCTD9, MTMR9, TADA3, TXNRD1, PLD6, DDX24, MACROD1, COA8, TRIOBP, SYCE3, OGDH, ALDH1A2, CDKN2D, IFITM1,
GGPS1, LTA4H, QTMAN, LRRC17, RSL24D1, COL5A1, DCLK1, ZNF329, DMTN, CARNMT1, COX10, ENPP2, SLC39A10, LOXL2, TMT1A, KCNMB4, ARG2, ZNF84, ZNF268, B4GAT1, SELENOP, LOXL3, RPS6KA5, RETREG2, GEMIN4,
CENPV, WDR89, HERC6, PRPSAP2, TMBIM6, PSMC1, FADS2, FOXA2, SORCS1, PRPF8, ZSCAN18, CMBL, TMUB2, ZNF551, BPHL, GEMIN2, INTS10, PSMC3IP, UPF3B, KICS2, MED9, GCNT1, C12orf43, FKBP11, TMED10,
ZNF880, LHFPL3, SNAP25, VMA22, TOB2, FLII, ELP3, KCNJ8, TRIM9, LONRF1, GTPBP6, RIPPLY2, HMGN2, JPT2, BCAT1, CCAR2, MMAA, PIGF, BTBD2, PEBP1, THAP2, AFF2, OS9, BRMS1L, MN1,
ERP29, PCM1, ST6GALNAC3, LLGL1, UBE2QL1, FMC1-LUC7L2, CHMP4B, SCARB1, HS3ST3A1, RAP1B, PEX11A, NTPCR, SPRYD3, LETMD1, NAA38, SREBF2, HNRNPH1, IFIT5, TUSC3, SUDS3, CNST, RPF1, GABRB3, ETFDH, SWT1,
RAB3C, ACOT2, FOLH1, STK31, CXCL12, SULT4A1, CAMKK1, MFHAS1, PGRMC2, PNMA1, ISG20L2, BNIP3L, CHURC1, PRKAG1, DMKN, CALCB, MUSK, DCTN6, MAF, LYPD6, LPCAT1, GGT1, SARAF, ATP10A, NR2C2AP,
EDA2R, C1QTNF6, GRID1, ABR, CDCA3, FUZ, TNFRSF6B, CLCN6, EFEMP1, BCKDHA, PPIL1, FBLN1, PRDM4, ELMOD3, DGCR6L, IDI1, SLC24A3, TNFRSF10A, MRPS7, COQ6, OXCT1, CSTF3, MTMR7, SCO2, CLMP,
HACD3, DHX33, FSAF1, USP5, PPP4R3A, MTHFD1, RBBP7, ZNF410, ALG14, LRRC8D, NUP133, COL2A1, ADORA2B, TXNDC15, RMND1, HMGN4, SCFD1, NUDT4, DEPTOR, SCUBE1, SLC39A9, TRIP13, INA, PDLIM2, DDTL,
MYBBP1A, DERL2, SGPL1, ARL2BP, GABARAPL1, GNS, C1D, RAC2, PFKFB4, HSPA8, TRHDE, PRRX1, YBEY, FDPS, SYS1

Gene set: GSE158834 2 V 5 PALMITIC ACID HUMAN
Study: GSE158834
